Sodium Absorption Enac Claudin-8 GSE141217 1
Homo sapiens, Enrichr library RNAseq Automatic GEO Signatures Human

Study: GSE141217
Set type: genes differentially expressed between conditions of a GEO RNA-seq study

Up-regulated or higher (250):
WLS, HPN, PIK3R1, MEGF6, PLCH1, SREBF1, HHLA2, KLHL24, PKP1, VIL1, CXCR4, SYTL2, SCG5, ATP6V1B1, FGFR3, CYP4F12, FFAR4, IGIP, FASN, PRXL2B, ALDH7A1, SCARB1, ARHGEF10L, TFF3, QPRT,
MAGI3, SACK1E, COXFA4L2, KCNK5, PAG1, LDHD, FAR2, CDH17, IGFBP4, SLC2A4, MARCHF3, FAXDC2, GPI, C1orf21, COL17A1, KLRC4, ADAM8, HOXB6, CLMB, ARID5B, SMIM24, ADAM7, LIPH, ANGPTL4, CNGA1,
AOC1, SERPINA5, PLD1, APLNR, CTSZ, REG4, ETS2, LGR4, MT3, TSPAN1, SORBS1, DHRS3, CTSO, CASTOR1, ACSF2, SIAE, TSPAN8, LIX1L, GS1-165B14.2, LYZ, ERO1A, FAM13A, PMEL, RNASE4, UGT1A8,
HILPDA, KCNE3, BLOC1S5-TXNDC5, GRAMD1B, CD7, GASK1B, ADRA2B, PC, ADRA2A, EHF, IQGAP2, RNASE1, MATCAP1, TAF9B, PLOD2, DSC2, YPEL2, MMP28, TENT5B, SEMA3F, ISL1, IVNS1ABP, NTN4, GPT, HIBCH,
ATP8B1, TNFSF15, CORO2A, SSBP2, TGM2, SPIRE2, ENO2, STK39, BCL2L15, HK2, ACACA, DSG2, PTGDS, WFDC2, PRAP1, FRY, ATP10B, PRDM16, PTMS, MERTK, GRAMD2A, ERN2, RORC, TMC5, SLITRK6,
CLIP2, SLC26A6, POFUT4, BMS1P16, PLSCR4, SLC2A12, HS2ST1, AOC4P, CFH, NDUFA9, TDO2, PRR5L, TCN2, PTGS1, RPS3AP26, CMBL, TMPRSS6, HOXA13, MANEA, RP11-903H12.5, NEDD9, FBLN2, SH3GLB1, SLC11A2, MACROD2,
TNFAIP2, SESTD1, COL9A3, PAPSS2, MMEL1, CAPN11, VWA2, CGNL1, DHRS1, PDGFC, EFNA1, PLA2R1, PRSS12, SNAPC3, TAX1BP3, AGT, CTTNBP2, PIAS1, PIP5KL1, CREG2, A4GALT, KCTD9P4, CHRD, CEACAM7, LNX1,
CLCNKB, CEACAM5, BCAS1, ARSD, CAMK2D, ANKRD29, PNMT, TBX10, PAM, CEACAM6, TMPRSS4, PDK1, PROM1, LGALS9, LRRC66, TFRC, GCDH, SLC6A12, PLTP, GDA, CD44, ELF3, C11orf21, AQP1, SLC2A1,
SULT2B1, PFKL, TCN1, CEND1, SLC29A4, NDRG1, SHF, SLC12A2, NR1H3, SAMD14, BCAM, UGT1A9, GALNT12, IL34, B4GALNT3, BCKDHB, DUSP16, MMRN2, MTMR11, CRYBG1, MALT1, ITGB7, FBXO2, FAAH, TPPP3,
RIPK4, PCOLCE, LRRC75B, PTGS2, CCL28, EGFL7, LIME1, RAB26, ST14, BNIP5, FXYD3, RAPGEFL1, TRIM31, UGT1A10, MAN1A1, CFTR, L1CAM, PFKFB4, NIPAL3, TP53INP2, P2RY2, MGAT3, MUC13, ENTPD8, BMP4

Down-regulated or lower (250):
AARS1, ACCSL, AGPAT1, ANK2, ANTXR2, AOX1, APOL1, ARMCX2, ASNS, BCL2, BIN1, BTF3L4P2, C3orf70, CA5BP1, CARMIL1, CARS1, CASD1, CAV1, CBFB, CCDC88A, CCN2, CCN3, CDC16, CHAC1, CIDECP1,
CLCN4, CLCN7, CLDN1, CLGN, CNOT6LP1, COL2A1, CPTP, CRYAB, CYP1A1, CYP1B1, CYP3A4, DAZAP1, DDIT3, DMBT1, DNER, DNMT1, DTD1, DUSP5, EAF1, ELFN1, ELK1, ENTPD5, ENTPD7, ERAP2, EREG,
ESPL1, ESRP1, F3, FADS3, FAM110C, FAM217B, FBXO10, FBXO25, FBXW10B, FICD, FKBP5, FLVCR2, FRAT2, FTH1, FYRD1, G0S2, GARS1, GCLM, GJB3, GK, GP1BB, GPAT3, GPR137B, GPRC5B, GTPBP2,
GUF1, HBA1, HBA2, HERPUD1, HEY1, HHEX, HKDC1, HMOX1, HSP90AA1, HSP90B1, HSPA6, HSPA7, HSPB8, HSPH1, HYOU1, IARS1, IFI16, IGLV1-47, IL18R1, IL1R1, IL32, IPO4, IRAK1, ISCA1P4, ITPKA,
ITPR1, JDP2, KCTD15, KLK12, KRT18P59, LAMP2, LAMP3, LARP6, LARS1, LCN2, LCN9, LONP1, LRRC37A16P, LRRC56, LRRC8A, LURAP1L, MAP1LC3B, MAPKAPK2, MARCHF8, MARS1, MBOAT2, MCTP1, ME1, MOCOS, MTNAP1,
MYC, NANOS1, NCOA1, NIBAN1, NKD2, NMUR2, NR4A1, NRCAM, NSMAF, NUCB2, NWD2, NXF1, OGFRL1, OLAH, OSTM1, PARM1, PCBP3, PCK2, PDE2A, PDE4D, PDIA4, PHACTR3, PHGDH, PIP4K2C, PMAIP1,
POLR3B, POLR3C, PRDM8, PRKAR1B, PRKX, PSAT1, PVR, RAD51C, RASD1, RASSF9, RBCK1, RELB, RGCC, RHOB, RIMBP3B, RP11-330H6.5, RP11-443P15.2, RP11-69L16.5, RP11-69L16.6, RP1L1, RP4-733B9.1, RP9P, RPGR, RPL14P1, S100A2,
SBSN, SEC11C, SEC14L2, SEL1L, SEPTIN5, SERPINA3, SERPINE1, SERPINH1, SESN2, SFPQ, SH2D5, SLC16A12, SLC1A4, SLC27A4, SLC29A3, SLC2A3, SLC31A2, SLC35F6, SLC36A1, SLC38A1, SLC3A2, SLC43A1, SLC48A1, SLC5A1, SLC6A18,
SLC6A19, SLC6A3, SLC7A11, SLC7A5, SLC9A2, SLFN5, SLX4IP, SMOC2, SNTB1, SNX9, SPINK13, SPOCK2, SPRY4, STK35, STK40, TERT, TEX10, TEX261, TJAP1, TMEM115, TMEM185B, TMT1B, TNFAIP3, TOMM34, TPM3P9,
TRANK1, TRIB3, TRIM16L, TTC3P1, TTPAL, TUBA3D, TUBA3E, TWNK, UGT1A6, ULBP1, UPP1, USP27X, USP31, VCF1, VGF, WARS1, WASHC2C, WDR45, XPOT, YARS1, ZC3H12C, ZDHHC14, ZDHHC18, ZFAND2A, ZNF189
